CPC006 SW620 6H-tg101348-11.1
Homo sapiens, Enrichr library LINCS L1000 Chem Pert

Set type: genes differentially expressed after treatment with a drug or compound
Resource: https://clue.io/

Up-regulated or higher (79):
- AAMDC (adipogenesis associated Mth938 domain containing)
- ADCY2 (adenylate cyclase 2)
- ADH5 (alcohol dehydrogenase 5 (class III), chi polypeptide)
- ANK2 (ankyrin 2)
- AP3S2 (adaptor related protein complex 3 subunit sigma 2)
- ASGR1 (asialoglycoprotein receptor 1)
- ASRGL1 (asparaginase and isoaspartyl peptidase 1)
- ASS1 (argininosuccinate synthase 1)
- ATAD2 (ATPase family AAA domain containing 2)
- ATF4 (activating transcription factor 4)
- B9D2 (B9 domain containing 2)
- BBIP1 (BBSome interacting protein 1)
- BCL7C (BAF chromatin remodeling complex subunit BCL7C)
- BLNK (B cell linker)
- BTF3P11 (basic transcription factor 3 pseudogene 11)
- C2CD5 (C2 calcium dependent domain containing 5)
- CALD1 (caldesmon 1)
- CAMK2B (calcium/calmodulin dependent protein kinase II beta)
- CCND2 (cyclin D2)
- CCNL1 (cyclin L1)
- CCR1 (C-C motif chemokine receptor 1)
- CD27 (CD27 molecule)
- CDH3 (cadherin 3)
- CDHR1 (cadherin related family member 1)
- CFH (complement factor H)
- CHRDL1 (chordin like 1)
- CRISP1 (cysteine rich secretory protein 1)
- DHTKD1 (dehydrogenase E1 and transketolase domain containing 1)
- DKFZP434A062 (uncharacterized LOC26102)
- DMAC2 (distal membrane arm assembly component 2)
- DNAJC16 (DnaJ heat shock protein family (Hsp40) member C16)
- DYNC2LI1 (dynein cytoplasmic 2 light intermediate chain 1)
- EEA1 (early endosome antigen 1)
- EI24 (EI24 autophagy associated transmembrane protein)
- ELAC2 (elaC ribonuclease Z 2)
- ELK1 (ETS transcription factor ELK1)
- ENTREP3 (endosomal transmembrane epsin interactor 3)
- EPOR (erythropoietin receptor)
- ERLIN1 (ER lipid raft associated 1)
- FAM174C (family with sequence similarity 174 member C)
- FGFR2 (fibroblast growth factor receptor 2)
- GAR1 (GAR1 ribonucleoprotein)
- GRID2 (glutamate ionotropic receptor delta type subunit 2)
- GRIK1 (glutamate ionotropic receptor kainate type subunit 1)
- GTF2H3 (general transcription factor IIH subunit 3)
- IDH2 (isocitrate dehydrogenase (NADP(+)) 2)
- IL22RA1 (interleukin 22 receptor subunit alpha 1)
- LDLRAP1 (low density lipoprotein receptor adaptor protein 1)
- LEPR (leptin receptor)
- LMF2 (lipase maturation factor 2)
- LOC100505960
- LSM14A (LSM14A mRNA processing body assembly factor)
- MAIP1 (matrix AAA peptidase interacting protein 1)
- NFIB (nuclear factor I B)
- NPM1 (nucleophosmin 1)
- NPM3 (nucleophosmin/nucleoplasmin 3)
- ODAD2 (outer dynein arm docking complex subunit 2)
- ODR4 (odr-4 GPCR localization factor homolog)
- OXA1L (OXA1L mitochondrial inner membrane insertase)
- P4HA2 (prolyl 4-hydroxylase subunit alpha 2)
- PCDH7 (protocadherin 7)
- PPFIBP2 (PPFIB scaffold protein 2)
- PRDX3 (peroxiredoxin 3)
- PRPF4 (pre-mRNA splicing tri-snRNP complex factor PRPF4)
- RAB3GAP2 (RAB3 GTPase activating non-catalytic protein subunit 2)
- RAD50 (RAD50 double strand break repair protein)
- RASA1 (RAS p21 protein activator 1)
- RSU1 (Ras suppressor protein 1)
- SIGLEC8 (sialic acid binding Ig like lectin 8)
- SKP1 (S-phase kinase associated protein 1)
- SLC27A3 (solute carrier family 27 member 3)
- SNCA (synuclein alpha)
- SPICE1 (spindle and centriole associated protein 1)
- STX1A (syntaxin 1A)
- TM4SF1 (transmembrane 4 L six family member 1)
- TUBB6 (tubulin beta 6 class V)
- VCAM1 (vascular cell adhesion molecule 1)
- VWA7 (von Willebrand factor A domain containing 7)
- ZKSCAN4 (zinc finger with KRAB and SCAN domains 4)

Down-regulated or lower (69):
ABCE1 ACSL5 ADAMTS2 ADRB3 AKR1B1 ALX3 AP1M2 APEH ASAP3 ATP2A3 ATP5MJ ATXN1 BAHCC1 BBIP1 BCR CACNA1I CARMIL1 CCL18 CCL5 CD36 CDK10 CENPS CEP85 CHD8 CHI3L1
CIZ1 CLEC4M COPB2 CYLD CYP1A1 CYP1A2 DBP DPP6 EED EHMT1 FAM149B1 FHL1 FKBP1A FKBP4 GABPB1 GATA3 HAP1 HFE HNRNPAB HTR5A IFT122 ITGA2B JPT2 KLHL21 MYOZ2
NPRL2 OPLAH PCM1 PFKL PKLR PRB1 PRDX2 PRDX6 PSMD10 PXN SH3BP5 SMYD3 SPTAN1 SSTR3 TAFAZZIN TBC1D1 TBX10 TNF VIPAS39
